Organism: Homo sapiens
Source: Enrichr library LINCS L1000 Chem Pert
Set type: genes differentially expressed after treatment with a drug or compound
Resource: https://clue.io/

Up-regulated or higher (125):
- AASS (aminoadipate-semialdehyde synthase)
- ABCC5 (ATP binding cassette subfamily C member 5)
- ABI2 (abl interactor 2)
- ACSF2 (acyl-CoA synthetase family member 2)
- ADGRG1 (adhesion G protein-coupled receptor G1)
- AKIRIN2-AS1
- AKR1A1 (aldo-keto reductase family 1 member A1)
- ALDH1L1 (aldehyde dehydrogenase 1 family member L1)
- ALG12 (ALG12 alpha-1,6-mannosyltransferase)
- ALPK1 (alpha kinase 1)
- APMAP (adipocyte plasma membrane associated protein)
- ARID4B (AT-rich interaction domain 4B)
- ARMH3 (armadillo like helical domain containing 3)
- ASB4 (ankyrin repeat and SOCS box containing 4)
- ASMTL (acetylserotonin O-methyltransferase like)
- ATN1 (atrophin 1)
- ATP11B (ATPase phospholipid transporting 11B (putative))
- ATP2C1 (ATPase secretory pathway Ca2+ transporting 1)
- CAD (carbamoyl-phosphate synthetase 2, aspartate transcarbamylase, and dihydroorotase)
- CAPN10 (calpain 10)
- CAPZA2 (capping actin protein of muscle Z-line subunit alpha 2)
- CCND2 (cyclin D2)
- CD4 (CD4 molecule)
- CDC42EP4 (CDC42 effector protein 4)
- CEP170 (centrosomal protein 170)
- CEP76 (centrosomal protein 76)
- COMMD8 (COMM domain containing 8)
- COPZ1 (coat protein complex I subunit zeta 1)
- COX7A2L (cytochrome c oxidase subunit 7A2 like)
- CPD (carboxypeptidase D)
- DBP (D-box binding PAR bZIP transcription factor)
- DNMT1 (DNA methyltransferase 1)
- DTNA (dystrobrevin alpha)
- EGLN1 (egl-9 family hypoxia inducible factor 1)
- EIF2B3 (eukaryotic translation initiation factor 2B subunit gamma)
- EPS8 (EGFR pathway substrate 8, signaling adaptor)
- ERG28 (ergosterol biosynthesis 28 homolog)
- FKBP1A (FKBP prolyl isomerase 1A)
- FSHB (follicle stimulating hormone subunit beta)
- GATA1 (GATA binding protein 1)
- GCLC (glutamate-cysteine ligase catalytic subunit)
- GFUS (GDP-L-fucose synthase)
- GNAT1 (G protein subunit alpha transducin 1)
- GNRHR (gonadotropin releasing hormone receptor)
- GRK6 (G protein-coupled receptor kinase 6)
- GTPBP8 (GTP binding protein 8)
- HNRNPH2 (heterogeneous nuclear ribonucleoprotein H2)
- HTR5A (5-hydroxytryptamine receptor 5A)
- IDH3A (isocitrate dehydrogenase (NAD(+)) 3 catalytic subunit alpha)
- IFT122 (intraflagellar transport 122)
- IGFBP6 (insulin like growth factor binding protein 6)
- IGKC (immunoglobulin kappa constant)
- IL17RB (interleukin 17 receptor B)
- INF2 (inverted formin 2)
- ING1 (inhibitor of growth family member 1)
- IQSEC3 (IQ motif and Sec7 domain ArfGEF 3)
- ITPR1 (inositol 1,4,5-trisphosphate receptor type 1)
- KCNA2 (potassium voltage-gated channel subfamily A member 2)
- KCNJ12 (potassium inwardly rectifying channel subfamily J member 12)
- KCNJ5 (potassium inwardly rectifying channel subfamily J member 5)
- KCNS1 (potassium voltage-gated channel modifier subfamily S member 1)
- KIAA0509
- KLHL35 (kelch like family member 35)
- LAMA2 (laminin subunit alpha 2)
- LAMA5 (laminin subunit alpha 5)
- LGR4 (leucine rich repeat containing G protein-coupled receptor 4)
- LMO4 (LIM domain only 4)
- LOC440434
- MACROH2A1 (macroH2A.1 histone)
- MAMLD1 (mastermind like domain containing 1)
- MMP2 (matrix metallopeptidase 2)
- MOG (myelin oligodendrocyte glycoprotein)
- MSX1 (msh homeobox 1)
- MVB12B (multivesicular body subunit 12B)
- MYCBP (MYC binding protein)
- MYO1F (myosin IF)
- NASP (nuclear autoantigenic sperm protein)
- NCK1 (NCK adaptor protein 1)
- NPAS2 (neuronal PAS domain protein 2)
- NPRL3 (NPR3 like, GATOR1 complex subunit)
- NRF1 (nuclear respiratory factor 1)
- NRP2 (neuropilin 2)
- NRXN2 (neurexin 2)
- NUDT9 (nudix hydrolase 9)
- P2RY13 (purinergic receptor P2Y13)
- P2RY14 (purinergic receptor P2Y14)
- P2RY2 (purinergic receptor P2Y2)
- PAIP1 (poly(A) binding protein interacting protein 1)
- PDE4DIP (phosphodiesterase 4D interacting protein)
- POU4F2 (POU class 4 homeobox 2)
- PPFIBP2 (PPFIB scaffold protein 2)
- PPP2R5D (protein phosphatase 2 regulatory subunit B'delta)
- PRKCH (protein kinase C eta)
- PRKCI (protein kinase C iota)
- PRPF18 (pre-mRNA processing factor 18)
- PRR16 (proline rich 16)
- PRR5 (proline rich 5)
- PRY (PTPN13 like Y-linked)
- PSG3 (pregnancy specific beta-1-glycoprotein 3)
- PTGDR (prostaglandin D2 receptor)
- PTPN13 (protein tyrosine phosphatase non-receptor type 13)
- RBCK1 (RANBP2-type and C3HC4-type zinc finger containing 1)
- RNF19B (ring finger protein 19B)
- RPL28 (ribosomal protein L28)
- SASH3 (SAM and SH3 domain containing 3)
- SERPINA6 (serpin family A member 6)
- SH2D3A (SH2 domain containing 3A)
- SNHG20 (small nucleolar RNA host gene 20)
- SPATA6 (spermatogenesis associated 6)
- ST6GAL1 (ST6 beta-galactoside alpha-2,6-sialyltransferase 1)
- STK38 (serine/threonine kinase 38)
- SUB1 (SUB1 regulator of transcription)
- TAPBPL (TAP binding protein like)
- TAX1BP1 (Tax1 binding protein 1)
- TGFB2 (transforming growth factor beta 2)
- TGM1 (transglutaminase 1)
- TGM2 (transglutaminase 2)
- THY1 (Thy-1 cell surface antigen)
- TJAP1 (tight junction associated protein 1)
- TM6SF1 (transmembrane 6 superfamily member 1)
- TOMM34 (translocase of outer mitochondrial membrane 34)
- UGDH (UDP-glucose 6-dehydrogenase)
- VAMP4 (vesicle associated membrane protein 4)
- ZNF10 (zinc finger protein 10)
- ZNF512B (zinc finger protein 512B)

Down-regulated or lower (46):
ABHD2, AKR1C1, APOC4, ASGR2, B9D2, BEX4, BMAL1, CAB39, CASP10, CBX1, CD59, CMPK1, CNTLN, COL11A2, CORIN, CORO1A, CPNE3, CPSF1, CRLF2, DAXX, DPY19L2P2, EFCAB14, ELAVL4, EPOR, ETV6,
EXTL1, FPGT, GAR1, GEMIN2, H2BC12, H4C4, HCG4B, IGFBP1, IGFBP2, LINC00588, NKAPD1, NOTCH1, PLEKHJ1, PLXND1, SLC35F6, TRAM2, YJU2, ZNF821, ZNF83, ZNF862, ZNF91

Gene set: CPC003 VCAP 24H-boldine-10.0
